# LJP007 MCF7 24H-vorinostat-10

Organism: Homo sapiens
Source: Enrichr library LINCS L1000 Chem Pert
Set type: genes differentially expressed after treatment with a drug or compound
Resource: https://clue.io/

Up-regulated or higher (193):
AAMDC, ABCA7, ACLY, ACOT13, ADA, AIF1, AKAP12, AKR1B1, ALDOA, ALDOC, AOX1, ARHGEF3, ATF3, ATP1B1, ATP6V1D, BNIP3L, BSG, C1QTNF3, CA11, CARMIL1, CASP7, CCNG2, CD320, CD55, CDC25B,
CDK5, CDKN1C, CFD, CHCHD7, CHGB, CHI3L2, CHMP1B, CHST12, CITED2, CKB, CLGN, CLU, COTL1, CPM, CPVL, CSRP1, CTAG2, CTSA, CTSC, CXCL13, CXCL5, CYB5A, DAB2, DUSP1, EGR1,
ENAH, EPHX1, ETV5, F13A1, FADS1, FADS3, FAM117A, FGF9, FGFR4, FOS, FOXO4, FTH1, FUCA1, FXYD2, FYB1, GLO1, GLRX, GM2A, GNAI2, GNS, GRK5, GRN, GSTA4, GSTP1, GULP1,
H1-2, H2BC12, HLA-DQA1, HMGCS1, HMOX1, ID2, IDH1, IFI30, IFI6, IGF2BP3, IL32, IMPA2, INSIG1, LCP1, LDLR, LGMN, LMO3, LPCAT1, MAGEA3, MAGEA6, MAN2B1, ME1, MEF2C, MGST3, MNDA,
MPP1, MSMO1, MT1X, MT2A, MVP, MXI1, NDRG1, NEU1, NFIL3, NOSIP, NPC1, NPC2, NQO2, NRN1, PALLD, PBXIP1, PCSK1N, PDCD6, PEG10, PFKM, PIH1D1, PLA2G15, PLD3, PLEKHB1, PLIN2,
POR, PRAF2, PRAME, PRKAR2B, PRSS21, PSAP, QPCT, RAB29, RABGAP1L, RAD9A, RGL1, RGS2, RHOF, RIOK3, RRAGD, RRAS, RTN2, S100A4, SAT1, SCD, SCPEP1, SEPTIN6, SERPINE2, SERPINI1, SIX1,
SKIC2, SLC2A3, SLC2A5, SLC30A1, SLC6A8, SLC7A7, SPINK2, SQSTM1, SRGN, SST, STAR, STAT1, STOM, STX1A, STXBP1, TAF10, TAX1BP1, TBC1D4, TCEAL9, TCFL5, TCIM, TFAP2B, TKTL1, TM7SF2, TMEM158,
TMSB15A, TNFSF10, TNFSF9, TNNT1, TPP1, TRAK2, TSPAN3, TSPAN4, TSPYL2, TUBB2A, TUBB2B, TUBB4A, TXNRD1, UCP2, VWA5A, WDTC1, WLS, YPEL5

Down-regulated or lower (152):
ABAT, ADH1C, ADI1, ADIRF, ALDH3A1, ALDH3B2, ANK3, ANP32B, AQP9, ARHGDIA, ARHGDIB, ASPM, AUTS2, BCLAF1, BDH1, BIRC5, C2CD5, CA12, CCNA2, CCND1, CD34, CD58, CDC20, CDCA4, CDH1,
CDK1, COBLL1, CXCL14, DEPDC1, DKK1, DLGAP5, DPH2, ECPAS, EIF4A1, EIF5A, ERBB3, EREG, ESR1, ESRP1, ESRP2, FBP1, FHL2, FMO3, FOXM1, FXYD3, GABRP, GALNT3, GAS2, GATA3, GINS2,
GPX2, GRWD1, H2BC8, HDGFL3, HMGB2, HMGCS2, HNRNPA3, HSPA8, IGFBP2, IGFBP4, IGFBP7, IL1RN, INPP4B, ITGB5, JCHAIN, KANK1, KIF20A, KLK5, KRT13, KRT14, KRT19, KRT5, LAMP5, LMNB1, LY6D,
MAFF, MARCKS, MATN2, MCAM, MCM5, MGMT, MKI67, MLPH, MREG, MRPL15, MSMB, MX1, MYB, MYC, MYO5C, MYOF, NBN, NETO2, NFKB1, NPEPL1, NPY1R, NR1H2, P4HTM, PBK, PCBD1,
PDLIM4, PLK1, POLE2, PRSS23, PSD3, PTX3, RAB25, RAN, RBPMS, RFTN1, RGS5, RIOX2, RIPK2, RPL10, RUFY3, SCRN1, SCUBE2, SDC1, SERPINA3, SERPINA6, SFRP4, SLC27A2, SLC35D1, SLC5A6, SORL1,
SPARC, SPARCL1, SPC25, SPDEF, SRSF2, SRSF7, ST14, SUMO3, TACSTD2, TFDP1, TFF1, THBS1, THBS2, TLCD3A, TMPO, TP53, TPBG, TSKU, UBE2C, UGDH, UGT2B15, UGT2B28, USP1, USP22, XBP1,
YWHAE, ZWINT
